Set: CPC013 A549 24H-s1085-10.0
Species: Homo sapiens
Database: Enrichr library LINCS L1000 Chem Pert
Set type: genes differentially expressed after treatment with a drug or compound
Resource: https://clue.io/

Up-regulated or higher (119):
- ABCB6 (ATP binding cassette subfamily B member 6 (LAN blood group))
- ACOX1 (acyl-CoA oxidase 1)
- AIRIM (AFG2 interacting ribosome maturation factor)
- AKR1C2 (aldo-keto reductase family 1 member C2)
- ALOX5AP (arachidonate 5-lipoxygenase activating protein)
- AOX1 (aldehyde oxidase 1)
- APBB2 (amyloid beta precursor protein binding family B member 2)
- APMAP (adipocyte plasma membrane associated protein)
- ARHGAP28 (Rho GTPase activating protein 28)
- ARSD (arylsulfatase D)
- ASB4 (ankyrin repeat and SOCS box containing 4)
- BBIP1 (BBSome interacting protein 1)
- BCL7C (BAF chromatin remodeling complex subunit BCL7C)
- BHMT2 (betaine--homocysteine S-methyltransferase 2)
- BIRC5 (baculoviral IAP repeat containing 5)
- BNIP3 (BCL2 interacting protein 3)
- BTF3P11 (basic transcription factor 3 pseudogene 11)
- CA12 (carbonic anhydrase 12)
- CALM1 (calmodulin 1)
- CAMK2B (calcium/calmodulin dependent protein kinase II beta)
- CCHCR1 (coiled-coil alpha-helical rod protein 1)
- CCKBR (cholecystokinin B receptor)
- CCNA1 (cyclin A1)
- CCNA2 (cyclin A2)
- CCND2 (cyclin D2)
- CDC14A (cell division cycle 14A)
- CLASP2 (cytoplasmic linker associated protein 2)
- CLEC4A (C-type lectin domain family 4 member A)
- COL1A1 (collagen type I alpha 1 chain)
- COL4A3 (collagen type IV alpha 3 chain)
- CRISP1 (cysteine rich secretory protein 1)
- CRLF1 (cytokine receptor like factor 1)
- CSTA (cystatin A)
- CYP2E1 (cytochrome P450 family 2 subfamily E member 1)
- DNAJC7 (DnaJ heat shock protein family (Hsp40) member C7)
- DPT (dermatopontin)
- DTNB (dystrobrevin beta)
- EDEM2 (ER degradation enhancing alpha-mannosidase like protein 2)
- EI24 (EI24 autophagy associated transmembrane protein)
- ELP4 (elongator acetyltransferase complex subunit 4)
- FAM53C (family with sequence similarity 53 member C)
- FBXO24 (F-box protein 24)
- FNDC3B (fibronectin type III domain containing 3B)
- FRS2 (fibroblast growth factor receptor substrate 2)
- GHR (growth hormone receptor)
- GUCY1B1 (guanylate cyclase 1 soluble subunit beta 1)
- HAB1
- HCG4B (HLA complex group 4B)
- HLA-DRA (major histocompatibility complex, class II, DR alpha)
- HMGXB4 (HMG-box containing 4)
- HMOX1 (heme oxygenase 1)
- HSPA1L (heat shock protein family A (Hsp70) member 1 like)
- HTR3A (5-hydroxytryptamine receptor 3A)
- HTR5A (5-hydroxytryptamine receptor 5A)
- IFT122 (intraflagellar transport 122)
- IGHM (immunoglobulin heavy constant mu)
- IMPDH1 (inosine monophosphate dehydrogenase 1)
- INPP5K (inositol polyphosphate-5-phosphatase K)
- KATNA1 (katanin catalytic subunit A1)
- KCNK10 (potassium two pore domain channel subfamily K member 10)
- KCNMA1 (potassium calcium-activated channel subfamily M alpha 1)
- KDR (kinase insert domain receptor)
- KLF3-AS1 (KLF3 antisense RNA 1)
- KLHL26 (kelch like family member 26)
- KRT5 (keratin 5)
- L1CAM (L1 cell adhesion molecule)
- LAMB4 (laminin subunit beta 4)
- LAP3 (leucine aminopeptidase 3)
- LMX1B (LIM homeobox transcription factor 1 beta)
- MAP2K2 (mitogen-activated protein kinase kinase 2)
- MAP3K4 (mitogen-activated protein kinase kinase kinase 4)
- MAP4K5 (mitogen-activated protein kinase kinase kinase kinase 5)
- MARS1 (methionyl-tRNA synthetase 1)
- MEIS3P1 (Meis homeobox 3 pseudogene 1)
- MELK (maternal embryonic leucine zipper kinase)
- MLNR (motilin receptor)
- MPC2 (mitochondrial pyruvate carrier 2)
- MTMR1 (myotubularin related protein 1)
- MTMR7 (myotubularin related protein 7)
- MYNN (myoneurin)
- NBR1 (NBR1 autophagy cargo receptor)
- NCR3 (natural cytotoxicity triggering receptor 3)
- NOL3 (nucleolar protein 3)
- NOTCH1 (notch receptor 1)
- NR0B1 (nuclear receptor subfamily 0 group B member 1)
- NR0B2 (nuclear receptor subfamily 0 group B member 2)
- ODR4 (odr-4 GPCR localization factor homolog)
- OPRM1 (opioid receptor mu 1)
- P4HA2 (prolyl 4-hydroxylase subunit alpha 2)
- PAGR1 (PAXIP1 associated glutamate rich protein 1)
- PDE3B (phosphodiesterase 3B)
- PIN1 (peptidylprolyl cis/trans isomerase, NIMA-interacting 1)
- PLPBP (pyridoxal phosphate binding protein)
- PMEPA1 (prostate transmembrane protein, androgen induced 1)
- PNOC (prepronociceptin)
- PNP (purine nucleoside phosphorylase)
- PPFIBP1 (PPFIB scaffold protein 1)
- PTGES (prostaglandin E synthase)
- PTMA (prothymosin alpha)
- QKI (QKI, KH domain containing RNA binding)
- RASGRF1 (Ras protein specific guanine nucleotide releasing factor 1)
- RTN3 (reticulon 3)
- SLC26A1 (solute carrier family 26 member 1)
- TAF1A (TATA-box binding protein associated factor, RNA polymerase I subunit A)
- TAF4 (TATA-box binding protein associated factor 4)
- TAF9B (TATA-box binding protein associated factor 9b)
- TAOK2 (TAO kinase 2)
- TCF20 (transcription factor 20)
- TCP11L1 (t-complex 11 like 1)
- TLL2 (tolloid like 2)
- TMEM230 (transmembrane protein 230)
- TMT1A (thiol methyltransferase 1A)
- TRIM2 (tripartite motif containing 2)
- VCAM1 (vascular cell adhesion molecule 1)
- WASHC3 (WASH complex subunit 3)
- WWC2 (WW and C2 domain containing 2)
- YTHDF2 (YTH N6-methyladenosine RNA binding protein F2)
- ZNF862 (zinc finger protein 862)
- ZNF91 (zinc finger protein 91)

Down-regulated or lower (166):
AASDHPPT, AASS, ACTN4, ACVR1, ADAM11, ADAMTS9, ADCY1, ADCY2, ADM, AIMP2, AKR1C1, AKR7A3, AKT1, ALDOB, ALG12, ALX3, AMACR, AMIGO2, ANK1, ANK2, ANXA2P1, ANXA2P2, AOAH, AOX1, AP2S1,
APAF1, APEH, APOL1, ARHGAP19, ARHGAP25, ARHGEF17, ARMH3, ASIC2, ATF4, ATG4B, ATP2A3, ATP6V1D, ATRAID, ATXN3, AURKA, B3GALT1, B4GALT3, BAHCC1, BCL2L10, BCR, BFAR, BHLHE40, BIN1, BLCAP, BMP6,
BSPRY, CACNA1I, CACNB1, CALM1, CASP10, CCL19, CCL5, CD47, CDHR1, CDK5RAP3, CDKN2D, CDS1, CENPM, CFAP68, CHKB, CHL1, CMKLR1, COL6A1, CORO1A, CRB1, CROCCP3, CRY2, CSNK1G1, CTNND1, CTRL,
CUL4B, DAXX, DENR, DHRS7B, DICER1, DIRAS3, DNAJB4, DNAJB5, EHD1, EHMT1, EIF1AX, ELF4, ELP1, EPS8, ERAP1, ERLIN1, ERVMER34-1, FAM13A, FAM149A, FAM149B1, FBXO11, FDFT1, FERMT2, FMO2, FN1,
FNBP1, FOXD2, FUBP1, FYN, GABRA4, GABRR2, GCAT, GHITM, GM2A, GMIP, GRID2, GYS1, H2BC8, HADH, HAX1, HESX1, HNRNPH2, ICA1, IGHM, IPO9, ITGB3, JMJD6, JPT2, KAT7, KHDRBS3,
MISP, NPBWR2, NPC1, NPR2, NR2F6, NREP, NRIP3, NUS1P3, PIGB, PMP22, POLD4, POP4, PPAT, PRY, PWP1, RAB21, RAC2, RECK, SGF29, SH3BP5, SHB, SLC25A16, SLC25A46, SMNDC1, SNHG20,
STAT5B, SUB1, TCERG1, TMEM258, TOP2A, TSPAN3, UBE2L6, UTP25, VPS72, ZDHHC6, ZNF10, ZNF586, ZSCAN12, ZSCAN16, ZYX, ZZEF1
